Organism: Homo sapiens
Source: CM4AI KOLF21J CRISPRi Gene Perturbation Atlas, Harmonizome

Up-regulated genes (255):
PRRG2 SCPPPQ1 LYVE1 GP1BB HS3ST2 TRIM55 SLC4A1 PCDH8 C10orf90 LPO DNAJC5G PLPP4 HGF CSNK2A3 NR1H4 HAMP NXPE2 SPINK4 DBP P2RX3 E2F5 WNT8B PIWIL3 MEIG1 CES4A
NTPCR MAP2K6 KRT15 RPS11 POLR2G ZNF705D IDS ABCA9 KCNG4 MAGEA12 PNMA6F GPR83 CCDC198 PLA2G10 ERH PRL DDX43 PDCL STEAP4 NOA1 PTGFR SYMPK CXCR6 GBP6 FFAR4
PFN1 CMPK2 FAM216B CEP95 THAP2 ENTHD1 AQP3 OR9H1 HNRNPH1 CA1 SIGLEC7 PVRIG GMFB RAD50 TRAFD1 NPIPA6 SIM2 IFIT1 TXNDC17 SYCE3 LRRD1 NKPD1 ART1 VASP SCN4A
SLC2A9 TBXT ISG20 TNFRSF19 C19orf73 TICAM1 FAM222A CLEC3A GPR141 SLC7A4 TGM6 PDZRN4 WDR27 RNF220 LYPD5 NPIPB15 LCN12 GTF2E2 CHRNB2 SMIM20 AZIN2 ARHGAP1 UCN KNG1 PNLDC1
SDR42E2 PGLYRP1 NLRP10 TBKBP1 OMA1 PROP1 H2BC26 DUSP8 MYEOV SMIM38 GPR158 OLAH PRR29 TBX18 OGFOD3 PRSS2 TNFSF4 STMND1 PCDHB12 GBX1 RRP8 NUTM2B NPAS1 SYCP2 LRRTM2
TBC1D21 OR52P1 LHFPL2 KLRF1 ZNF662 BSND CSTF3 OR2L2 RAP1GDS1 SRCAP ATAT1 ST6GALNAC2 RAMP3 LLGL2 RBM20 DYNLT4 SPMIP8 SNTN MAPK15 TAFA3 TKFC FYN NPPC SPAAR ISLR
NPAT MEI1 ZFTA GATD3 PPIL4 CPSF4L MCM8 CD300LG EI24 MID1IP1 RIN1 CGNL1 RNASE6 HSPB2 CA5A PEAR1 TFEC MARCOL RPL14 LOC124902436 OLIG2 IL23R SMIM40 GSTA1 PSMB2
ELOA2 NEDD9 CCDC122 ITPRID1 CKAP5 RANBP3L RHOJ C15orf61 PKD1L1 CA3 SAMD15 TMEM97 ROBO4 MBLAC1 MAT1A ARMH2 CPA3 ZBTB42 FABP1 C16orf86 EOMES POU3F2 PGM5 HAND1 TYR
C11orf16 PABPC1L MAB21L3 SERGEF ADH1C IFFO1 PTGER4 SMIM41 ANAPC11 PRRT1B EPX CYB5A TLR5 ARSI MEOX2 AGXT2 EBF1 FAM43A PRKCE PRKD1 ABHD11 ROPN1L SFRP5 ZNF93 TAS2R13
EGR2 GABRE FAM47E ADAM29 EMILIN1 LIPJ RAB3A CATSPERG FIP1L1 CYLC2 RNF39 FUT6 GDA BCL10 LURAP1L CALHM1 FBXL22 TEKTL1 PTGDR2 RERGL SAP25 C17orf100 SPAM1 SPNS2 B3GALT2
LY86 MAGIX SCNN1D BARHL2 LDB3

Silenced gene: SELENOM
